# CPC004 HA1E 24H-ag 82-10.0

Organism: Homo sapiens
Source: Enrichr library LINCS L1000 Chem Pert
Set type: genes differentially expressed after treatment with a drug or compound
Resource: https://clue.io/

Up-regulated or higher (33):
ACVR1 ADSS2 AKTIP APBA1 ARHGEF3 ATXN7L1 BNC2 CAPRIN1 CASKIN2 CCL17 CDC14B CENPS CHRNA2 CLEC16A COLGALT2 COPS8 DTL ENPP1 EPS8 FAM234B FGA GADD45B GHR KRT31 LOC644450
MAPKBP1 NPFF PTK2B RIPPLY3 SLC14A2 SMC1A SNHG20 SYNGR3

Down-regulated or lower (49):
AAGAB, ABCA5, ABCA6, ACO2, ADAMTS8, ANGEL2, APBB2, APRT, ASAP2, ATP2B3, ATP6V0A1, ATRAID, CALM1, CBLB, CCL5, CD63, CENPC, CLOCK, COA1, COPS6, CRISP3, CRK, CTBP2, DAPK1, EFCAB11,
EHMT1, EIF1AX, EML3, EPAS1, GAL, H4C4, ID4, KLRC3, LAMB4, MOG, NOLC1, OPRM1, PDE4DIP, PSMD9, RPL39L, RREB1, SIGLEC8, SLC26A1, SPICE1, SUGCT, TALDO1, TANC2, TMT1A, XBP1
